# MCF7 BMS-265246 1ΜM 24H

Organism: Homo sapiens
Source: Enrichr library Sciplex Drug Perturbation Signatures 2025
Set type: genes differentially expressed after treatment with a drug or compound
Resource: https://jaspar.elixir.no/

Up-regulated or higher (498):
PLXDC2, EXOC6B, CALML5, ANXA2, NACA, CCDC57, SKAP2, FTSJ3, MRPL13, PRSS23, PRKAR1B, CAND1, UGGT2, ARID4B, NCOR2, EXT1, PIK3R1, NCKAP5, SHISA2, MMAB, TBL1X, ARHGAP21, NUP155, CLNS1A, IMMP2L,
ADAMTS17, MTR, KPNA2, EXOC4, NUP160, MLEC, MAGI3, CELF1, TRIM66, SRGAP1, MAPKAPK5, TSPAN31, RPL35A, MIPEP, NME1, EIF4ENIF1, TMEM65, MED13, ATP8B1, ZFHX3, TBC1D5, SCAF11, ENAH, ATP5F1D, FBXO22,
RPL12, HSPD1, RPS24, NEDD4L, POLG2, LGALS3, RSL1D1, PLK2, MLXIP, UBE3D, RUNX1, SQLE, PTPRG, DCDC2, ABHD2, RAD51B, SERPINA2, ABL2, GABRP, NAA15, HIVEP3, KRCC1, ITGA3, ZCCHC7, WWC3,
GTF3C3, ATM, TMBIM6, SNX8, SLC38A9, SLC35E1, EIF2AK1, DDX5, ZFR, BLTP2, CDV3, ACACA, CSDE1, KMT2A, IQCB1, CNOT4, RPL10A, NPM3, LRP1B, ERGIC1, PDCD11, ATP8A2, LPCAT1, RAD9A, PTRH2,
ASCC1, LRCH1, PRKCE, PACS1, AGR2, FGF12, ELP2, VTA1, OGDH, RBMS1, RPS5, AKAP10, APOLD1, CEACAM6, NRCAM, IARS1, AKAP9, TENM3, PREX1, ATF7IP2, TSEN2, RLF, SLC24A3, MECOM, RPS6,
POLR2B, DST, IL4R, RPS2, ACAD10, AP1S3, RBBP8, DFFA, RASGRP1, CAMK2D, RABGAP1, CCT7, PRPF38B, CAPZB, NHS, ACTG1, PPM1L, FOXA1, CPA6, NHSL1, HRNR, PSMB7, VPS72, ARL15, TDRKH,
RPL21, PRPF40A, RAP2C, GNA14, PCNX1, EPS15, CEACAM5, ICA1, ANKRD28, CALU, EPRS1, PUM2, GAN, N4BP2L2, ATXN1, TMEM44, OSBPL1A, NR6A1, LDLRAD4, ROBO1, PCNX4, PEBP1, ZKSCAN1, TPR, PSMA7,
TRIO, KTN1, XYLT1, PHF14, PTPRN2, WSB1, FUBP3, SUGP2, ALDH7A1, ZNF217, SLC35E3, TUBD1, EIF3A, SCFD2, GSK3B, PPFIBP1, TRAP1, DAAM1, CCDC6, NCK1, RPS18, POLR2A, DDHD1, SARS2, DNAJC15,
CDYL2, PTPN12, RPS21, GTPBP4, MPG, DENND5A, SERPINA3, SDAD1, REST, GDE1, SH3D19, HDLBP, CNNM2, PDXK, SCD, SLCO3A1, CD81, CERT1, SOX4, IGF1R, ABLIM1, IRF2BP2, KRT13, BCAS1, IDE,
ITGB5, NUAK1, SLC6A14, DPH6, ZFP36L2, JUP, MRRF, CASZ1, EIF3B, STK4, RSU1, ESF1, MANBA, EPHA4, PGCKA1, FUT8, GTF2F2, EYA2, PARG, JTB, LURAP1L, NSMCE1, SLC12A2, ACVR1B, RPLP0,
ABHD17B, JARID2, FLNB, TAF3, KRT80, MYL6, SYTL2, PRRC2C, WWC2, CHST15, PDS5A, NINL, TGOLN2, CEP290, MACROD2, MAP7, ERC2, SMARCA5, DTNA, TFF3, PRSS8, NAALADL2, SIPA1L2, MACROD1, CSTPP1,
ARFGEF3, PABPC1, SLC6A4, ELOF1, ADIPOR2, BTG1, CUX1, PBX3, CLTC, CNKSR3, MAFB, BRAF, MUSK, CCSER1, CEP162, MGLL, PRKAG2, TTC3, ELAPOR1, B3GALNT2, WDR45, XXYLT1, INTS2, KRT10, ZBTB2,
ST3GAL2, NAV1, FDPS, DMWD, KRT18, UBE2E1, SLC9A2, PAWR, EPB41L5, TAF7, CALCR, RNF19A, RPS3, HMCN1, MRPS34, MEIS1, ZZZ3, TGFB2, FRAS1, PTPN11, BCL2, RPS19, PTK2, PLXND1, MPP2,
GALNT11, ZFP36L1, ERBB4, MTHFD1L, ST3GAL1, ATP11C, FGF13, PRR11, ZDHHC14, COPA, MICALL2, MBTD1, LRBA, IFT122, HSPH1, GOLGA2, SRPK1, ORAI1, EMCN, DDAH1, MALRD1, CBR4, GMDS, DUSP4, CD44,
LTBP1, RPL37A, PTPN1, STARD13, ABHD12, APBB2, DSPP, RPS4X, FAXDC2, PHLDA3, RGS12, CST3, ACTN1, ESR1, COPE, TAMM41, NPNT, SULF2, DGKH, FHIT, PDIA5, SCYL2, LARP1, OSBPL9, KRT8,
RBM47, EPHA7, GSE1, TSC22D2, BLTP3B, BRWD1, APP, MYO1B, RHOBTB3, MTG2, FMN1, PERP, PALLD, UBE2E2, XPO4, NSMCE2, EGLN3, KRT81, GLCCI1, PRXL2A, RABEP1, SLC38A1, PGR, ADGRG6, QKI,
POTEF, GREB1L, RNF13, EPN2, DTWD1, ATRX, STK38, RHBDD1, METTL8, NEMP1, SYT12, IGFBP5, CACUL1, FOXO1, HIP1, RPL34, CALM2, CELSR2, PBX1, NUP62, SND1, NALF1, CHPF, ZC3H13, RRP1B,
DENND1A, CLDN3, DLG5, TMEM260, RPS29, GSN, CCNY, TBK1, ACKR3, EFCAB14, AEBP2, DOCK4, PITPNC1, SIDT1, ATE1, RPS6KB1, ELP4, KLF3, ZFC3H1, CUEDC1, FOCAD, TBCK, RACK1, HNMT, ANKRD30BL,
NECAB1, INPP4B, FLNA, TANC2, MAP3K1, SIN3A, RAPGEF2, NHP2, TMEM165, WDR89, SUCO, ATP6V1C1, TAX1BP1, SEMA5A, RPS27A, AGPAT3, HS3ST5, TIAL1, ADAMTS19, PPM1H, FTL, TMEM192, MDN1, FITM2, PIK3C2A,
RPL26, MUC16, DCTN1, WDR59, FEZ2, ALCAM, CCND1, SMG6, VAC14, SMARCC1, KRT15, CXXC5, DIAPH1, STC2, WDR70, ASTN2, SENP5, FANCC, CMBL, SLX4IP, BMP7, SVIL, ATP13A3

Down-regulated or lower (498):
BTBD7, MLPH, RUSC2, XBP1, TENT2, HS6ST3, FBXL20, HNRNPA2B1, RAB40C, GPR137, VCP, RASAL2, MKI67, NCOA2, FBP1, HNRNPUL1, H2AC6, DCAF4, DNAJC1, ARF4, TFAP2C, MRPL41, MCU, SLC7A2, GPRC5A,
KMT2E, FGD4, TAOK3, XPO1, MTCH2, PKIB, KAT6B, ASCC3, SIL1, COX8A, PIEZO1, CNNM4, ZZEF1, SPOP, SLC3A2, QSER1, HUWE1, NR4A1, ADD1, MGRN1, GATA3, CORO1B, BTN3A3, RNF149, KYNU,
RGS6, CUL5, KIF1B, EVL, CTSD, THRB, RBM39, TMEM120B, DHX36, LMAN2, JMJD1C, TMEM164, NOS1AP, PFKFB3, CDKAL1, UBE2H, CTNNA1, YWHAE, GLYR1, UBE4B, ATXN7, EMC3, FASN, ITGB4, CCDC170,
PRRC2B, TMPRSS4, RTN4RL1, CLSTN2, IFI6, KHDRBS1, SRPK2, TET3, AFF4, H2BC5, EZH2, MSI2, PARD3B, WDR37, ESRP1, HID1, BRIP1, RPL15, MYL12A, SYCP2, SMYD3, DOP1B, ZFAND3, EZR, SSBP2,
LGALS3BP, ANKRD11, EEF1A2, CHD8, AZIN1, MECP2, CTNND2, SLC43A2, LARGE1, LMBR1, FAM120A, SULT2B1, NFATC2, OSBPL10, UNK, EMP2, DLG1, MIDEAS, ITPKC, RBM3, DAZAP2, ZMYM2, ARPC2, TMEM51, UBE2K,
XIAP, FZR1, PLEKHA6, RCOR1, CMIP, PPP1R13B, PRPF3, ANO6, IQGAP1, RAD51C, FRMD5, SLC25A12, MAGT1, DENND1B, DYRK1A, RDX, YWHAB, CDK6, PFN1, RPL14, UGDH, ERBIN, SMIM44, LY6E, NEK7,
PPP2R3A, LRRFIP1, AMZ1, CANX, MYADM, NEBL, TACC1, TMEM64, LRP10, LTAP1, SYT1, MLLT3, KPNA3, CCDC47, AK3, STIM1, H3-3B, HP1BP3, ACTN4, TLK1, ADCY1, PPDPF, ATP2B1, HMGB1, SPTSSB,
LARP4B, SLC41A2, RHPN2, ETF1, RAPH1, CYBA, RBFOX2, ROCK1, CADM1, RNF213, LLGL2, POGZ, VKORC1L1, SFTPA2, HEATR6, SSR4, SYNE2, ERO1A, SYAP1, MAU2, MORF4L1, ATRNL1, CAPNS1, MBTPS1, ACBD6,
ZHX2, NSD2, LOC102724023, BAG3, SEPTIN9, TMED10, IFI27, H1-10, PIP4K2A, SLC1A5, CGN, PLIN3, NCAM2, HIPK1, SRSF4, MED13L, GREB1, SCRN1, MYH14, PPP1CA, ADAR, DCAF5, SLC9A7, ZBTB4, PPIB,
EXOC6, SAMD1, BTBD9, ATAD2, USP3, PDXDC1, PTBP3, KDM4B, ENSA, PKM, HOOK2, SPRED2, APLP2, ESYT2, ECHDC2, ARHGAP1, NECTIN2, CAPZA1, PCSK6, NOP58, PDE4D, METRN, CSNK1A1, TUBB4B, CCDC92,
MEIS2, NPAS3, JADE2, LATS2, SLC44A2, IQANK1, NRIP1, DLC1, TCF25, LDLR, PI4KA, MB21D2, PDCD4, TMEM245, SMC3, SP3, NCOA3, ATP9A, CCNI, UBTF, MON2, EIF4G3, MRPL3, PHF21A, CTCF,
TXNIP, FOXP1, CERS2, GNA13, XRCC5, CHD4, HSH2D, SPG7, ABCA5, EGR1, CYB561, HCFC1, TSPAN14, PDLIM5, CALR, DAPK3, SPAG1, ASH1L, AK1, RANBP9, BMPR2, BRCA1, PRPF6, PTGES3, TRIP12,
VTI1A, CKAP4, LMNA, AGR3, GRHL2, ENO1, CHLSN, GLG1, HSPB1, MYO16, RBBP6, WWP2, PIK3CB, MAP4, USP32, WWOX, AGAP1, SDK1, SMURF2, RPL28, GNB1, STK24, SEPTIN7, YAP1, STAT1,
RPN2, VASP, MTDH, SCUBE2, TFF1, SNX6, AURKA, TPM4, MRTFB, HDAC8, ABI2, ATXN7L1, CD63, CLASP1, CLIC4, ARID1A, ABCB9, B4GALT1, RAB31, BCAS4, FAF2, TAC4, SERPINH1, VEZT, MYO6,
VPS13B, PLCB1, ARHGEF11, RNF168, P4HB, CDCA4, SLC39A6, BSG, ZMYND8, DSG2, PUM1, PLEC, ZMYM5, HNRNPC, GRAMD1A, PAPSS2, AHI1, ERBB3, NUFIP2, B2M, PARD3, TRERF1, RAB10, USF3, CPT1A,
RORA, NCOA1, MRTFA, AP1G1, COBLL1, PARD6B, TRMT2B, PAFAH1B1, GPD2, PPP2R3C, VDAC2, DAG1, NT5DC1, MTCL2, KMT5B, BCAS3, NPEPPS, SMURF1, NEO1, ANK3, ZBTB7A, BASP1, POLE2, MARK2, CLPX,
LOC112694756, HS3ST3A1, TPM3, CLIP1, GFRA1, TRPM7, PHACTR4, TYW1B, YWHAZ, CTBP2, MLLT10, SPINT2, VMP1, SPG21, ANKS1B, ARHGAP12, MYO1E, PPP6R3, PPM1D, RNF24, TBL1XR1, KRT19, HIF1A, RAB1A, CRKL,
TRIM56, BAZ2B, ACSL3, SCAPER, RALGAPA2, RBL1, CPEB3, PSMD6, PDE8A, MAZ, ATXN2, ARL3, UBE2D2, MAPK9, DIDO1, TAF15, RPRD2, TAF2, THSD4, RPS16, PHAX, SELENOT, SCFD1, MDM2, GAPDH,
ZRANB3, PTP4A2, PRMT2, FBXO42, TPT1, OSGIN2, KDM2B, SKA2, DSCAM, DCPH1, ABR, TUBA1B, TNK2, BAZ1A, SQSTM1, ATP6V1E1, GABPB2, TPBG, MAPK1IP1L, SOS1, MUC1, SPPL3, RAB11FIP1, KDM6A, KDM5B,
NR3C1, LNX2, HSP90AA1, ZC3HAV1, RNF167, DTNB, APPBP2, USP6NL, ATF7IP, ABTB2, KIAA1958, MBNL1, EPHB4, LPP, BLVRB, CKAP2, BIRC6, RUVBL2, THBS1, KIF13A, ABCA12, PRICKLE2, GAB2
